RIMKLB
Homo sapiens, Harmonizome dataset CM4AI KOLF21J CRISPRi Gene Perturbation Atlas

ribosomal modification protein rimK-like family member B.  (NCBI Entrez Gene Database, 57494)

Set type: gene perturbation
Association: gene-gene perturbation associations by differential expression of gene A following perturbation of gene B
Measurement: gene expression by RNA-seq

Increased expression (196):
EFCAB12, ARL13A, TNFSF10, PRELP, RLBP1, EXOC3L1, MAP3K19, LY86, ACY3, OR2A42, TUBA4B, IL22RA1, ZNF684, WFDC8, SUN3, MS4A12, TEKTL1, PCDHGB2, PCDHGA3, KLHL1, C1orf146, UPK3B, KLHDC8A, VTN, SLC5A9,
MAP3K7CL, SCARA3, PDILT, FAM187B, ZACN, USP26, TACR2, SLC6A2, FETUB, CACNG1, GLUD2, CRH, SPDYE11, PTK6, TAS2R13, MYO1A, MYO1G, NOTUM, TNIP3, NXPH3, RFX6, HORMAD2, UMOD, GJA10, CCL5,
ZNF560, GPR25, KLLN, CD300LG, WNT11, SAG, TBC1D3L, FMO2, RHCG, RIC3, GPR33, YPEL4, GBP2, H2BC1, PNMA8B, FAM237B, DEPP1, PCNX2, CIROP, H2AC1, H4C14, GC, GRAP, XKRX, CAPN14,
PTPRC, CRAT, BEND2, TEX101, C1orf162, F8A2, TLR1, AWAT2, SLC9A3, S100G, SASH3, GPR132, LRRN4CL, GATA1, HTR3C, OR52E4, FAM240A, CRYAA, LAMB4, CYP2A6, PCP2, NOX1, CTAGE9, SPATA31E1, AQP6,
CLDN34, LMX1A, HAMP, KCNK4, FBXO39, MORC1, TBPL2, KRT17, ANKRD36C, CROCC2, SLC7A4, DUOX1, WFDC1, CASQ1, HIGD2B, IGLL1, TPPP3, KLK7, PDZRN4, LAMB3, TEKT2, CCL15, MUC17, MCCD1, DRD5,
ENTPD8, EMP1, HPX, ADAM2, GOLGA6C, DAND5, SLITRK6, GH1, CAMK2B, PSMA8, TMPRSS12, PITX3, LY6G6C, TGM4, NOXRED1, TAS2R41, ANXA2R, CEACAM21, GCSAML, PHACTR3, PRAP1, CT55, LRRN4, C1orf185, TTC24,
TNFSF9, CLCA4, ANGPTL5, PFKFB1, ITPKA, CHAD, IRX1, VMO1, NLRP3, FXYD3, WDR26, TMEM200B, TMEM265, CGREF1, ACOT12, RAB10, NFYB, TAFA2, MIPOL1, PDE1B, PTH1R, LOC124906010, MRC1, XYLT2, ABLIM2,
CYP39A1, NOP14, TTBK2, DCAF11, BCS1L, NBPF9, HSD17B6, GCA, SHROOM4, IGFL4, NPAS3, SNX2, RPL23A, PUS7L, ATG4C, KCNH1, BAAT, ZNF66, GAPDH, TRPC4AP, H2BC15

Decreased expression (89):
AJAP1, TDRD12, NYAP1, ZNF597, SERTAD4, CSDC2, SLC5A5, ELFN1, SOST, LCN10, CRYGA, LBP, TAS2R19, ITIH2, GALNT9, NWD2, MAST3, SUSD2, TNFAIP6, SPOCD1, H3C2, MICOS10, C20orf203, CFAP52, TMEM179,
LYSMD1, ZCCHC7, STAM2, CARD18, TMEM176A, ANXA8, ALOXE3, CD200R1, AQP4, MAPKAPK2, ART1, ACKR3, RAD21L1, FSHR, PHACTR1, FYB2, GABRB2, UPF1, HUS1, SCX, GSTK1, SPIN2A, WBP2NL, SPMIP8, ADGRB2,
SPINDOC, ARSK, RIMKLB, EFHC1, PKMYT1, LGR5, DEGS2, FILIP1, ARRDC2, ARPC3, LXN, ATXN2, HMMR, GRIK3, MTFR1, SLC35H1, PPP2R2B, TYW3, MAP4K2, ACAT1, HTR2C, ZC3H6, GALNT18, SBNO1, KIF15,
HCLS1, EFHD2, TLK2, REXO1, NOC3L, CMTM3, TRIM27, TTC27, PYGB, CBFA2T2, PRDX5, PIK3R4, SACK1A, CBR1
